CB-72-CP81_0.1uM
Homo sapiens, Harmonizome dataset NIBR DRUG-seq U2OS MoA Box Gene Expression Profiles

Dose=0.1uM (Novartis)

Set type: drug perturbation
Association: gene-drug perturbation associations by differential expression of gene following drug perturbation
Measurement: gene expression by RNA-seq

Increased expression (1):
PGP
